Gene set: RARA knockdown 96h HT29
Species: Homo sapiens
Database: Enrichr library L1000 Kinase and GPCR Perturbations
Set type: genes differentially expressed after knockdown, knockout, mutation or overexpression of the named gene
Resource: https://clue.io/

Up-regulated or higher (300):
PKD2L2, CTAGE1, HAND2, TRPC5, CERNA1, CDK13, OPRD1, TIMM23, RPS17, OR11A1, ACLY, SPRYD7, KCNAB3, CYRIB, RPS10, B3GALT1, B3GALT5, SLC66A3, VPS26C, PRO2012, BTNL2, NDUFB7, ZNF157, SCAI, TXNDC9,
FOXD3, KRT19P2, IGH, SIKE1, LOC100507164, H2AC18, MED8, LY9, LLPH, CEP41, CADPS, OR7E19P, NR5A1, IMPG1, CXCR5, AGAP2, ZNF174, KIR3DL3, TNP2, TRMT44, NAT8B, ZNF205-AS1, RPL7A, EDA, GLRX,
CHEK2, NPVF, DHDDS, SESN1, IGSF9B, MTMR7, SLC7A10, P4HA2, C5AR2, SLC35A2, NDUFAF5, QPCTL, SOX1, NRDE2, DNAJC28, MTRF1L, GSC2, PDCD5, TACR1, MCM3AP, CDKL1, ERBB3, GPR157, CDK7, LCOR,
KCNJ4, SMARCC2, ADRA1A, SCRT1, SCTR, ZNF407, RPL24, USH2A, SOX14, MLNR, GNAT1, FAM224A, HNRNPA3P1, DTNB, CNNM2, TEX15, SPAM1, UCN, H4C1, KCNH6, PAX3, H4C7, RAD21L1, PBOV1, SDHB,
LOC729164, EXOC6B, LOC79999, PEX5L, POFUT2, KRTAP2-4, GPR135, PPFIA3, AP4E1, RNF7, MTHFD2, FBXO4, PRKAA2, LOC100294145, IFNA2, OSBPL7, SPATA31F2P, MYC, GRIK2, LONRF3, PPIA, SAA3P, SETDB1, ALPI, OR7E24,
SNTG2, TRIM15, RPS24, SARDH, FOXO4, MAGEC3, DYM, BPNT1, LMO7, NPHS1, ANKMY1, CCDC40, SP3P, RBBP9, HCRTR1, ZNF362, AKIRIN2-AS1, PCYT1B, TBX1, TPT1, FGF22, HMGA2, EXTL1, SCN10A, AVPR2,
NEUROG3, CHRNE, TEX12, FAM204A, NDUFAF7, KCNC2, CNTNAP3B, FLJ13224, ADRB1, NXF2, SYT12, SCAND2P, BAIAP2, MYO7B, VSX1, GPR25, TMOD2, CAPN11, SCN2B, GCNT2, WDR25, HEXA-AS1, CSN1S1, NBR2, PYGO1,
TRMO, GPR45, SERGEF, FLJ11292, GIPR, GDAP1L1, GOLGA6A, THAP9, MAPK4, NOL10, DLGAP2, TAF1B, ZNF549, EMX1, RBMXL2, RAB9BP1, SCIN, DLL3, PRDM8, ESRRB, KCNIP2, ACOXL, TONSL, ZPR1P1, FLJ21369,
LOC100093698, NAGLU, SLIT1, PAPOLG, HEXA, FAM182B, RECQL5, SHH, NEU2, MTNAP1, CD28, VPS50, MAP2K5, OR3A2, OR7C1, DDR1-DT, ARL15, USP29, CCNJL, PCDH11Y, DELEC1, H2BC3, NUDT7, ZNF771, FOXD2,
CASS4, ZSWIM1, TRBC2, SLC4A5, FGF21, H2BC14, FBXO24, PVT1, GCM2, CSNK1G1, FSCN2, SLC2A4, OR10H2, TMEM212, ADAMTS20, KLHL35, PSORS1C1, TTC22, PCID2, ST8SIA3, BUD31, LUZP4, UTF1, OR2F2, SLC25A42,
ZBP1, XCR1, NTN3, NUCB2, PCSK6, PLCL2, FAM106A, VPS33A, ZFR2, ZNF41, CPLX2, HIC1, CBFA2T2, LOC100131825, XYLB, FASLG, SEC14L4, NPC1, PTPRCAP, TTTY2, TPT1P8, SIRT4, VPS53, TRBV10-2, NOP14-AS1,
RAVER2, NPBWR2, CEP164, BOK, RPS4X, ZBTB7C, GFRA2, ULK4, IFNA8, WDR59, RXFP3, CALM2, TFIP11, RPS2P45, H4C2, GLRA1, MED18, TMEM156, METTL25B, SMIM2, RPS6KA6, RAP1GAP, RPS13, PPY2P, POMT1

Down-regulated or lower (300):
ACKR2, ADAM20, ADAM22, ADAM5, ADAM7, ADRB3, AGRP, ANKS1B, ANXA2, APBA1, ARFRP1, ARHGAP33, ARHGEF17, ARID1A, ARR3, ASF1B, ASIP, ATAD3A, ATF6B, ATP6AP1, ATXN8OS, AURKA, BIRC5, BMP8A, BRCA1,
BTBD2, C1orf159, C22orf46P, CABP5, CACFD1, CACNB1, CACNB4, CACNG4, CACNG5, CADM4, CASR, CAV3, CBX5, CC2D1A, CCDC30, CCDC57, CCDC7, CCDC9, CCNA2, CCR10, CDC45, CDC6, CDCA8, CDK4, CDT1,
CEACAM3, CEACAM4, CENPA, CENPM, CENPS, CERT1, CHAF1A, CHAF1B, CHD4, CHMP6, CHPF, CHST3, CIAPIN1, CLOCK, CRTC1, CYLC1, DCAF15, DCAKD, DCHS2, DDAH1, DDX51, DEPDC1, DHFR, DHX29, DICER1,
DLGAP1, DNAJA4, DPF3, DPP6, DPY19L1P1, DRP2, DYNC1LI2, E2F1, E2F4, ECH1, EDC4, EDDM3A, EFCC1, ELL, ELP5, EPS15L1, ERC2-IT1, EVC, EXO1, FANCA, FANCC, FGF6, FNDC8, FOXJ2, FRMD8,
FZR1, GABRA6, GATA2, GINS3, GJA8, GLP1R, GML, GNAS, GNG13, GPX5, GRIK5, GRK2, GRK6, GSK3A, GSN-AS1, GSTM5, GTPBP1, GTSE1, GUCA1B, H2AX, HAP1, HIRIP3, HIVEP3, HNRNPA0, HPX,
HSPA1A, HSPB1, ICMT, IHH, IKZF2, IL21, IL2RB, IL5RA, ING2, ISOC1, JPT2, KAT6B, KCNC3, KDM4B, KHSRP, KIF15, KIF2C, KIFC1, KMT2D, KRT9, KRTAP5-9, LARGE1, LGALS13, LGALS4, LILRA3,
LILRA5, LIMK1, LOC100131510, LUZP2, LYPLA2P1, MAGEB4, MAP2K2, MAP3K19, MAS1, MBD3, MBL1P, MBOAT7, MCM5, MCPH1, MEIS2, MEST, MIER2, MINK1, MKI67, MPL, MRPL12, MTA2, MTF1, MUC8, MXD3,
MYCBP, MYO10, MYO15A, NAA60, NCAPH2, NEK2, NELFA, NIPAL2, NOC2L, NOS1, NSD2, NUP50, OR10C1, OR10J1, OR1A1, OR1D2, OR2H1, OR7A5, OVOL1, PAPPA2, PARP1, PAX7, PCDHA2, PCDHB1, PCDHGA9,
PEAK1, PGAM1, PHF2, PHF7, PHLDB1, PKMYT1, PLD2, PLEKHM2, POLDIP2, POLE, POLR3D, PPM1A, PPP2R5A, PRAMEF11, PRDM11, PRDM2, PRPH2, PRRG2, PSG7, PSG9, PSMC3IP, PSMD2, PTCD3, PTGES3, QTMAN,
RAD54L2, RANBP10, RARS2, RASGRF1, RCC1, RECQL4, RGR, RHO, RNF126, RNF40, RPA1, RPAIN, RPIA, RPL41, RPS28, SCCPDH, SCN4A, SDC1, SFTPC, SH3GL1, SH3PXD2A, SHPK, SIN3B, SIRT6, SLC18A1,
SLC2A4RG, SLC5A7, SLCO5A1, SMCP, SMG6, SPATA6L, SPHK2, SPTAN1, SRCAP, SRRT, STK11, STMN1, STRADA, SUV39H1, SUZ12, SYDE1, TAF1, TARS1, TBC1D1, TBC1D10B, TCF3, TEX13B, TFAP4, TIMELESS, TIMM9,
TNK1, TNPO2, TNR, TOM1L2, TOP2A, TRAF3, TRAP1, TSPY1, TUB, UBE2C, UPF1, UTP18, WDFY3, WDTC1, WIZ, WNT8B, ZC3H7B, ZIC4, ZIM2, ZNF197, ZNF282, ZNF324B, ZNF613, ZNF614, ZNF7
